# RRN3

Organism: Homo sapiens
Source: CM4AI KOLF21J CRISPRi Gene Perturbation Atlas, Harmonizome

Up-regulated genes (432):
CAPN6 CORO6 CSGALNACT1 GLRB ZNF593 SPRED3 DNAJC28 ANAPC2 TM6SF2 TAP2 SLC14A2 TMEM61 DUSP1 CACNA1B RASGRP4 MCRIP2 BARX2 PDE4C CERS3 TUBG2 TMEM184A SHROOM4 CPA6 SUSD2 TXLNB
STX1A NATD1 ZNF578 SLC31A2 SKAP1 SPACDR ZNF831 COX6B2 METTL1 DYNLT5 TMEM175 IFTAP SPINK14 NPHS1 PYDC1 IL33 SMUG1 RIN1 ARSI GPR158 EBF1 TMEM265 CD200R1L TPTE2 CEBPD
NUMB BDKRB1 TSR1 PERM1 CBY3 MIF ACP5 MXD3 FNDC8 LRRN3 RPS27 ZNF585B CLCN3 FSD2 RPS19 FZD8 FAM110D ALKAL1 SLC35B4 NLRP6 HSPB2 PROZ DDX47 TMEM220 THEMIS2
PGCKA1 ZNF416 MAP2K3 CGN PROKR2 UPK1B SLC38A10 MAP4 LRRC58 TRPC5 JDP2 PNMA8B XIRP2 POGLUT3 KCNC1 PIGH MUSTN1 SCARF1 MATN3 C14orf39 CLEC14A CD164L2 SHISA8 ST3GAL3 NOBOX
AKR1C2 TUFT1 DRICH1 NABP1 STKLD1 LAT COMMD8 MBNL2 IL11 IL6R SDC3 MUC12 GADD45G MDH2 TALDO1 CNBD2 ILDR2 KCNN1 SP140L BCDIN3D SLC22A4 NPIPA5 PLXNA4 VEGFD ZNF546
ZNF205 SPDYE12 EIF3CL NUBP2 FRS3 GNRH1 PLAAT2 TIGD5 STYK1 NHLH2 ATP4A PDCD2 PSMB1 WFS1 SYN3 MS4A12 TNFRSF19 NPAS2 UBE2U ELL NAP1L2 OC90 TRAF3IP3 FOSL2 CCNP
C1QTNF3 SEMA7A UNC13A RAB40A ZNF385A ADGRL4 CCDC68 CRYGB BMF RASSF9 ST8SIA3 ALDH18A1 TIGD4 COPS4 RGCC ZNG1C SLC26A3 GPX2 C6orf58 KLK13 MYL11 GAL3ST4 PCSK4 EOLA1 CYP2C19
CEL NBPF26 SLC46A1 PRX HES2 RIIAD1 MROH8 FANCD2OS ADAM8 H2AC16 ABCC8 LACC1 CLDN12 ACKR3 TMEM121B VPREB3 NAP1L5 AKR1C3 RASAL1 LCA5 NRL MYBPC1 PLPP4 C11orf52 BEST4
LIN7B EIF4A3 SHISAL2A ZFP69 RUFY4 NPIPA2 PTGDR2 RBIS ALX1 FAM161B CCK DSTN DGKD PLA2G3 GSG1L LONRF2 FMO4 BMPER MAP3K3 LSM3 TRIM2 NRIP3 PRELID2 ICA1L IRF8
CYP27B1 TMEM215 RPUSD2 TRIM47 CDC42EP1 ABCD1 FRZB F3 DYNLT2 KREMEN2 MFSD2A CREB5 TGFB2 RPP40 SLC4A10 CDHR1 ADPRHL1 MYO1A SLC1A4 BAIAP2 SCRG1 UCHL1 PRRC1 LAMB2 H4C2
MYOT SYT16 IFI6 STX3 AGAP5 KBTBD8 KLHDC8A GLIS1 BMP1 A4GALT LENG9 FSHR CDC42SE2 H2BC26 CACNA1E CA4 LEP INSL6 MROH1 MAPK13 ZNF865 GHRHR C1orf159 FLRT1 LOXHD1
SLC7A14 ILDR1 AKT2 ANXA3 LMCD1 RPL7A GNG3 ZFYVE19 ITGB4 ADM5 SMIM26 GSDMA NHLH1 C11orf42 CNDP1 H3C6 CALHM6 HIVEP3 SYT3 SIRT2 AOX1 ARMCX4 S1PR1 TMEM131L EVA1A
RBP2 FXYD2 AP5S1 SLC25A30 GPR34 SCRIB B4GAT1 NNAT CXCL17 ABCB5 GAL3ST2 OR2A14 SMIM1 SIAE RBM24 NPY5R GOLGA1 FASTKD5 NEURL1 H2BC11 MLC1 MCM5 ALDH3B1 TNN YIPF1
SHISA3 OVCH2 TRABD2A BAAT ACSL6 COL12A1 ZBTB47 OSTN PRICKLE3 GJB3 TMEM254 CYP26A1 NPIPA8 VWA5B1 IFT56 CD36 CFAP36 ARMH2 KRT17 ECE2 PFDN6 ELFN2 FAM178B NALCN BNIPL
ELAPOR1 BRF2 PRB3 CCDC106 DCAF4L1 FAAP24 SPATA20 ASB1 GGCT PKLR MYCT1 CFAP161 ACRV1 GADL1 ZNF576 SMIM10 IL17RE ADM2 AKAP12 MAN2A2 C5AR1 GLYATL2 ZNF783 TRIM34 ZMYND12
NPFFR1 TMEM144 LRCH4 CDH4 CPN1 MC1R HPS6 TCEANC BRME1 ATP2C2 IGSF22 SPHK1 ZNF619 KCNAB3 SH2D6 CDC14B CAPNS1 TCEA3 FOLR1 GJD3 CFAP221 SLC46A2 CYBRD1 ST6GALNAC4 H2BC14
ACMSD RPL35 PLAT CDKL4 NRROS AKAP3 RASIP1 PADI3 GABRB1 FBXO24 C17orf114 CACNG5 ACP3 CALM1 MUC6 C2 SLC4A3 CENPVL3 CNRIP1 ADAT3 PCDH20 HPRT1 COX8C JOSD2 KLK10
CD8B2 TRAF1 SNAP25 PLAC8 DLEC1 TP53INP2 ACTN3
